Organism: Mus musculus
Source: Enrichr library HDSigDB Mouse 2021
Set type: gene signatures collected for Huntington's disease research
Resource: https://www.hdinhd.org/

Genes (12):
- Dpp3 (dipeptidylpeptidase 3)
- Sema5a (sema domain, seven thrombospondin repeats (type 1 and type 1-like), transmembrane domain (TM) and short cytoplasmic domain, (semaphorin) 5A)
- Cyb5r3 (cytochrome b5 reductase 3)
- Fxn (frataxin)
- Rhobtb2 (Rho-related BTB domain containing 2)
- Rab31 (RAB31, member RAS oncogene family)
- Dpy30 (dpy-30, histone methyltransferase complex regulatory subunit)
- Gprc5b (G protein-coupled receptor, family C, group 5, member B)
- Tnc (tenascin C)
- Snx4 (sorting nexin 4)
- Laptm5 (lysosomal-associated protein transmembrane 5)
- Cpsf4l (cleavage and polyadenylation specific factor 4-like)

Set: Down-regulated Genes In Cerebellum Of Dox Treated FRDAkd Mice At 20 Wk GSE98790
Study: GSE98790
